# L-Bso

Organism: Homo sapiens
Source: Enrichr library LINCS L1000 Chem Pert Consensus Sigs
Set type: genes differentially expressed after treatment with a drug or compound
Resource: https://maayanlab.cloud/sigcom-lincs/#/Download

Up-regulated or higher (247):
ABAT, ABCD3, ACP6, ACSM3, ADIRF, ADK, AGTR1, AKIRIN1, ALDH1A3, ALDH5A1, ALOX5, AMIGO2, AMMECR1, ANXA10, AP1M2, APOBEC3G, AQP1, AREG, ARL3, ASF1A, BAZ1A, BCHE, BPHL, BTG2, BTK,
BTN3A2, C7, CASP10, CAST, CBFB, CBR4, CCNA2, CCNF, CCT2, CCT4, CD38, CDC14B, CDC20, CDC45, CDH1, CFI, CHRDL1, CKS2, COL10A1, COL11A1, COMMD8, CPA3, CPS1, CRABP1, CXCL13,
CYP39A1, CYP4B1, DAD1, DCK, DCPH1, DCTPP1, DCXR, DDX3Y, DEK, DHRS1, DHRS2, DIRAS3, DLK1, E2F3, ECI2, EDNRB, EEF1E1, EGR3, EIF1AY, ENC1, EPCAM, EREG, FAM107A, FBL, FERMT1,
FMO1, FOXO1, FSD1, FXYD3, FZD1, G3BP2, GAS1, GASK1B, GBP1, GIMAP4, GINS1, GMPR, GPM6B, GTPBP8, HAT1, HBZ, HELLS, HHEX, HLF, HMGN3, HS3ST1, HSBP1, HSPA1A, IARS2, ID1,
ID3, IFI27, IFIT1, IFIT2, IFIT3, IKZF1, IL17RB, IL7R, ILF2, IMPDH2, ISOC1, ITGB3BP, ITGB7, ITM2A, KDM5D, KIF14, KLHL27, KRT18, KRT5, LAPTM4B, LEPROT, LPAR6, LRRC17, LSM2, LXN,
LYPLA1, MAD2L1, MAT2A, METRN, MNAT1, MRPS16, MRPS27, MT1E, MT1F, MT1G, MT1H, MT1HL1, MT1X, MT2A, MTF2, MYH10, NEBL, NEFH, NFATC3, NID2, NIP7, NME5, NPIPB3, NPM3, NR2F6,
NR4A2, NRIP3, NT5E, NTS, OASL, OGN, OVGP1, OXA1L, PAK1IP1, PDGFC, PEG3, PFN2, PLK1, PLN, PLS3, PNMA1, POLR2I, PPARG, PPIF, PPOX, PRKCH, PSMB8, PTGER2, PTPRN2, PTTG1,
PUF60, PXMP2, RBM34, RBM38, RFC5, RNF128, RPS4Y1, RPS6KA5, RRM1, RSAD2, RSL1D1, RUVBL1, SCGB1A1, SDC1, SEH1L, SERHL2, SERPINA1, SERPINB9, SERPINI1, SFPQ, SHCBP1, SLC15A2, SLC22A4, SLC25A5, SLC27A2,
SMIM8, SNRNP25, SNRPE, SORD, SOWAHC, SP110, SPARC, SPDEF, SPON1, STAR, TAGLN, TBC1D31, TDP2, TEX10, TFDP1, TGFBR3, THAP11, THG1L, TIMM22, TIMM9, TMED5, TMEM47, TMT1A, TNFSF10, TNNT1,
TOMM20, TRIM14, TRIP13, TSNAX, TUBB2A, TUBB4B, TUBB6, TXNDC9, TXNIP, UBE2S, UGDH, USP46, VDAC1, VRK1, WBP1L, WWC1, ZBTB20, ZC3H4, ZC3HAV1, ZNF264, ZNF331, ZWINT

Down-regulated or lower (242):
ABCC3, ACKR3, ADAMTS1, ADAMTS5, AGR2, ALDH1A2, ALDH2, ANK2, ANKRD10, AOPEP, APLP2, ARF3, ARHGAP32, ARPP19, ASNS, ASS1, ATF3, ATF4, ATF7IP, ATP9A, BACH1, BCAM, BCAT1, C1R, C1S,
CA12, CADM1, CALB1, CANT1, CAPG, CCDC86, CD163, CD1B, CD36, CDA, CDK16, CDK19, CDK5RAP3, CDK6, CEACAM6, CEBPB, CEBPG, CFTR, CHAC1, CHI3L1, CHI3L2, CHMP2A, CHRNA3, CNPY3, COL15A1,
CPD, CPVL, CREG1, CST3, CSTA, CXCL1, CXCL5, CXCL6, CYB5R2, CYP51A1, DDIT3, DDIT4, DEFA4, DEPP1, DLC1, DMPK, DMXL2, DNAJB2, DNAJB6, DRAM1, DUSP10, ECM1, EFR3A, EIF4A2, ENO2,
ENPP2, FABP5, FADS1, FCER1G, FCN1, FHL1, FIS1, FOXG1, G0S2, G6PD, GALNT6, GEM, GLUL, GNAS, GOLT1B, GPNMB, GPR37, GREM1, GRN, GSN, GSTA1, HCK, HILPDA, HMGCS1, HMOX1,
HNRNPH2, HSPB6, HSPB7, HYOU1, IFI30, IFRD1, IGFBP2, IGFBP5, INSIG1, IPO13, IRS2, ISL1, ITGA7, ITGAM, ITGB2, JUND, KLF7, KLHL24, KYNU, LAMB3, LARP6, LCN2, LPIN1, LRP1, LSS,
LTF, LYZ, MAB21L1, MAFB, MAN2B1, MCOLN1, MEIS1, MFGE8, MGLL, MGP, MLF2, MMD, MMP9, MOXD1, MTERF3, MTUS1, MUC5B, MYO1B, MYO1D, NAMPT, NCF2, NDFIP1, NDRG1, NECTIN2, NFE2L1,
NLRP2, NOTCH3, NPC1, NPIPA1, NPRL2, NRCAM, NUPR1, ODAM, OLFML2A, PAM, PAN2, PAX6, PCSK5, PEG10, PGD, PGGHG, PHOX2B, PI3, PILRB, PKM, PLA2G2A, PLBD1, PLCB1, PLD3, PLTP,
PNMA2, PPL, PRKCA, PROM1, PTGES, RAB5B, RAB9A, RAD23B, RAPGEF5, RBPMS, REG3A, RETREG1, RNASE2, ROBO1, RRS1, RSU1, S100A11, S100A12, S100A8, S100A9, S100P, SC5D, SCPEP1, SDCBP, SERF2,
SERPINB4, SHOX2, SLC1A3, SLC5A6, SLC7A11, SLCO3A1, SLCO4A1, SMARCC2, SOD2, SOX9, SPATA20, SPRY2, SRC, SST, ST14, STC1, STC2, SVIL, SYCP2, SYNGR2, TAGLN2, TCIM, TGM2, TLE1, TM2D3,
TMEM176B, TNC, TNFAIP2, TNIP1, TPD52, TPP1, TRIB3, TSPAN6, TTC3, TYROBP, UCP2, VPS28, WASL, WIPI1, WNT5B, XPOT, ZNF217
